Organism: Homo sapiens
Source: Enrichr library L1000 Kinase and GPCR Perturbations
Set type: genes differentially expressed after knockdown, knockout, mutation or overexpression of the named gene
Resource: https://clue.io/

Up-regulated or higher (300):
CRYAA, RPL23A, OPRD1, HOXB8, RPL7A, MLLT1, SSTR5, TTC4, RTL8A, CPLX2, KCNA10, CFAP298, TNK1, MEF2D, ZC4H2, PGPEP1, RPL13, GFRA2, SAFB, TRAPPC13, MYO9A, GABRB2, PEX16, FBRS, ZNF276,
STEEP1, PPARA, RNMT, RPL19, SIX5, FGFR4, EIF3E, POFUT2, HS6ST1, CCDC82, DST, DTNB, DNAJC4, ZBTB7A, ESRRA, NKX2-8, PCDHA3, H2BC11, GOLGB1, CISD1, PHLDB1, MYF6, POGLUT1, SPTAN1, RASSF7,
PRDM8, STAP2, FN3K, MIER2, COLQ, RPS13, PCDH12, CDKN2A-AS1, MTSS2, IFNA10, LRIT1, ITFG2, ZNF771, EPN2, TBX2, IRS4, NPHS1, BTRC, PTK2B, PARP11, SIPA1L3, HAP1, RRH, FXR2, RPL27,
CPNE6, CSNK1G1, RPS23, TDRD12, BFSP2, ONECUT1, RAB7A, RARG, GABRR2, GBX1, GRIP1, RPS4X, IL1RAPL1, RARA, TCL6, SDC2, GPT, VAV3, INTS3, MYH13, MUC13, RPL6, GTPBP10, RPS10, AP3D1,
ZNF79, DLGAP4, GPR63, KIAA0509, IL18BP, TF, RXFP3, ADRA1D, ENTPD7, CIRSR, THAP3, NR0B2, DKFZP434C153, TRBV10-2, HCN2, MAP2K7, KCNIP2, MED8, CCDC134, TAS2R8, RPS18, FCGR1A, ATP6V0A2, NFKBIL1, OR2H2,
KIF1C, RPS19, RUNX2, PTPN1, NCLN, SLC2A4, LFNG, ZNF358, PLEKHH3, CADM3, NRSN2, ITPK1, SLC18A3, TBC1D13, CCIN, ACOT11, OCM2, H3-4, KIFBP, CNNM2, NKRF, B9D2, STN1, GAGE1, LAMC2,
HCFC1, PPP4R4, RXRB, PDPR, USP7, ABCF2, KIT, PDX1, HS3ST3B1, SOX14, DUX4L8, H2BC15, ZNF639, SUPT6H, NTNG1, LGALS13, CHRNE, KIN, RPLP1, PHAF1, SEMA7A, RPL37, DUSP26, DGKE, VPS11,
RPS6, OSBPL7, RNF40, ASB7, MAPK8IP3, RASSF4, PPARD, PTPRS, POLRMT, PIWIL2, CHRNB1, RUBCN, RPS15, SNIP1, STX4, B3GALT1, TNXB, TRIM15, BECN1, TREH, NYX, ZNF814, CNDP2, PHF3, NDST3,
MAP4K5, HCRTR1, VIPR2, C2CD2L, EEF1G, OPRK1, MCM3AP, AKIRIN2-AS1, RPL39, FBXO22, CYRIB, RPL9, FAM162A, CLCN1, CHRNA4, VCPIP1, RANBP3, AGAP2, VENTXP1, L3MBTL1, TMC7, ACAA1, HCRT, CFAP410, MAPK4,
HOXA6, DNM2, ZNF212, ALDH4A1, CRHR2, AQP2, OR5I1, MYO5C, SLC8A1, HPS1, WHR1, LRRN2, ACOX1, RRP12, ASCL3, PHKG2, OTOF, HINFP, GATA2, GHR, LPAR2, PRODH2, NHLH2, KCNC2, CHRND,
CGA, UBC, GBX2, SMG7-AS1, CA5A, ATF7, CRYGC, NECTIN1, APOE, ATP6V1D, PRKCQ, EEF1A1, SLC12A3, ABHD8, NOVA2, HERC1, UBTD1, PITX3, SRC, TMEM74B, EXOC7, KDM4A, RBPJL, TONSL, EAPP,
EPS15L1, ZPR1P1, ATP1B2, PIGL, ERN1, TICAM1, CDK5R1, TRIM23, CLDN14, MTF1, CC2D1A, NPAS1, PBX2, RPLP0, DRD3, C5AR2, GTF3C1, PROZ, PARP1, KATNIP, SIKE1, TPT1, NEUROG3, MTMR8, LCMT1

Down-regulated or lower (300):
KCNJ6 ODF1 DMC1 RPS2P45 SMYD5 RGS11 ZPBP SLC66A3 SMAD5-AS1 ADAM3A PAX4 KIAA0319 ARSD HAVCR1 SMIM2 PRO2964 ATOH1 OAZ3 HSD17B11 CENPN DGKQ TBL2 KIAA1654 LOC100287483 C1orf159
RMND5B CNOT6 BTC PLD1 OR2J3 GSG1 ULK4 CYSLTR1 PRPS1L1 PRAMEF10 CRYBA1 NT5M ANXA13 CRYBG2 MC3R DLEU1 MAN1A2 ZNRF4 NHLRC2 ZBTB44 SEZ6L C22orf31 GNB1 PGRMC1 KRTAP5-9
SMC2 PDIA6 CYP2B6 FAM106A MYCNOS FKTN ELOA2 KLHL22 NEMP1 IFT122 CLOCK RIBC2 TMEM39B MAPK8IP1 FAM86C1P ACTL7A GRIN2C MAPK11 SLC18A1 USP27X ITGB1 PVR SLC6A2 SNX29 CEP112
TDRD1 PKNOX1 CCR4 NUDT7 TRMU RNF17 OR7A17 PRKN TES GK2 TRABD TSBP1 ACSBG2 DPY19L1 SARS2 ARFGAP2 OTUD7B CDH18 TNP2 TULP2 THTPA CCDC87 TSSK2 SCAMP2 PYCR3
TIMELESS FOXL1 CD28 DHX15 CRYBA2 CARD14 ARHGAP1 DOCK2 TMED10 PSORS1C1 CFAP74 LRRC14 MRPS16 IL4 TYMS ITPR2 SPIN2A CDT1 SYPL1 CNTN6 RAB15 CENPM RCC1L POU2F3 LMAN2
PAPOLG CINP TSPAN2 NAB1 CYSLTR2 SHCBP1L CYLC2 SOCS3 FANCA NCAPH2 BCAS4 RAD51 LYZL6 MAN1B1 GPR4 ZNF280B CREBL2 EXO1 ADGRB3 BUB1 TRAIP BTG4 CCND3 TKT PLSCR2
DPM2 PSG1 KLHL25 COTL1 PRMT8 KAT6A IGSF9B HTR1D GBF1 FAM76A TRAPPC14 SYN3 CCT8L2 DDX28 MMP26 GRK4 FBXO24 VENTX INSL4 IQCH TTLL5 DSCC1 FOXH1 ATG16L1 ZIC4
POM121L9P SFI1 IRGC BBIP1 KRT35 CSNK1A1 CSK PGP FLJ11292 TXLNA EPHA1 TTC12 PDHA2 RPGRIP1 DLGAP1 ADAM18 OR1F2P ACTL7B BCL9 CLEC16A TNFSF18 OCA2 CYLC1 GSTCD RDH8
TAPT1 KRTAP2-4 FBXW10B PDAP1 CDK10 BRCA1 TCF12 ARIH2 CHMP3 SPATA31C2 GTSE1 BCO1 HROB BRDT INTS7 CAPN11 KCNG1 ARFRP1 H2AP CATSPERZ KIR3DX1 KLK15 COMMD4 GLI2 ASIC2
POGZ ZC3H7B ABCC9 DIAPH2-AS1 PAPOLB TRD CHAT HS1BP3 IL22 OPRM1 RORC ADAM29 RSPH14 OR7A10 ZNF302 POLA2 NAG18 FHIP2B ZFP64 NPY2R TCP11 ELOVL6 COL19A1 SLC22A14 ERP44
GRM8 AFF2 PEX5L TMCO1 GABRR1 SMCP NOL12 RNF32 PCYT1B OR11A1 SLC7A4 ZNF749 OR10C1 FLJ20712 PLCH1 ADAM2 LDAH GALE KIF15 CNKSR2 PMS2P4 FMNL1 TIMP1 CBX5 SLC1A6
MYO7B PCBP3 PARD6B ADRA1B ZNF510 KRT19P2 EFCAB6 SLC39A9 SOX30 CBX8 WSCD2 C16orf95 CETN1 MR1 ACP1 ACTL6B CANX NCAPG NGDN DNAJC9 ELAC2 VDAC1 KIF24 NUP188 TMPRSS11E

Gene set: IKBKE knockdown 96h A375
